# BRD-K46419649_-666_A375_6.0_h_10.0_um

Organism: Homo sapiens
Source: Harmonizome dataset LINCS L1000 CMAP Signatures of Differentially Expressed Genes for Small Molecules
Set type: small molecule perturbation
Association: gene-small molecule associations by differential expression of gene following small molecule perturbation
Measurement: gene expression by L1000 assay

Increased expression (30):
PENK, CYP1B1, DDB2, WNT5A, PCDH9, CXCL5, ERBB3, NEFM, HMOX1, RNF167, 1060P11.3, RETREG1, RFC5, TPD52L1, PTPRC, PDZK1IP1, HMG20B, KAZN, FOLR1, HSPA1A, TUSC3, AOPEP, KIF20A, BACE2, IDH2,
ALDH1A2, RARRES1, PNKP, TST, HOXC6

Decreased expression (90):
IGF2BP3, NUAK1, ENC1, HMGA2, HOPX, SH2B3, G0S2, SPRY4, PITPNC1, F2RL1, EPHA2, HTRA1, IGFBP7, ALB, PMAIP1, BCAR3, NT5E, TGFBR2, AQP3, PODXL, EREG, CPE, SLCO4A1, DKK3, MOK,
SPRY2, FN1, CEMIP2, MICAL2, HBEGF, MAFF, HES1, LDLR, PLK2, ARL4C, TNFRSF21, SOX9, ARHGEF2, TM4SF1, F3, JAG1, DUSP4, FABP7, DKK1, PHLDA1, CD55, MYOF, THBS1, PTPN12, PLAUR,
STX1A, TLR4, NET1, IER3, MYC, EHD4, SPRY1, AREG, ALDH1A3, EMP1, PPAT, FABP5, PHLDA2, GNAS, CCL20, ASAP2, XIST, DUSP6, ADORA2B, SLC20A1, IFITM3, STC1, GPRC5A, ANXA3, MT1F,
ENOPH1, LIF, MT1HL1, IGFBP3, DUSP5, C7, PNP, CCND1, FJX1, MT1E, LAMC2, MT1G, CD24, FOSL1, DDX21
